# TTC3

Organism: Homo sapiens
Source: Harmonizome dataset CM4AI KOLF21J CRISPRi Gene Perturbation Atlas
Set type: gene perturbation
Association: gene-gene perturbation associations by differential expression of gene A following perturbation of gene B
Measurement: gene expression by RNA-seq

tetratricopeptide repeat domain 3.  (NCBI Entrez Gene Database, 7267)

Increased expression (257):
KLF9, DNAH8, CPA2, UNC5CL, SGCZ, CYP4Z1, TTBK1, RASD2, FOXP4, LONRF2, FAM216B, ADAM33, CAPN9, OTOF, CSF1R, ANKRD30A, WFDC13, COL17A1, CCDC152, NTF4, FAM133A, VEGFD, SOWAHD, RNASE6, PTGER2,
GFAP, OLIG1, SPRR1B, TUBB8, GYPE, SYCP3, MBLAC1, ZNF467, OSGIN1, PEAR1, SH2D7, AKR1D1, LRRC55, OR2AG2, KCNJ2, PAX7, SLC22A13, PON1, GNAT3, STAP1, BOLA2, CLCF1, SGCG, RNASEL, PCDHGA11,
NOXRED1, HOXB1, NRSN1, RHOJ, RBM38, EPHB3, TMEM132C, HCST, MROH2B, LCN12, HEPHL1, CRYGA, PTK6, MMP20, LGALS2, HMX2, DNAAF5, ISLR2, H3C14, IFIT1B, CYP4F3, KCND3, CSAG2, C1orf202, LTB,
PDPK1, COX8C, WNT9B, NPIPB7, PABPC1L2B, TAF9B, TCERG1L, RHCE, H3C3, H2AC1, ODAPH, CFAP141, ODAD4, CCDC198, SMIM41, GGTA1, NIBAN3, CD300LF, MGAM, OOSP1, SLC12A5, ESR1, HLF, CD5, AGTR1,
LRRD1, FGF22, EQTN, NPAP1, SCN2A, IGFL3, RSPH6A, PRICKLE4, XPNPEP2, TBX22, ERAS, CCDC92, DMBX1, OR2A12, MSX1, NR1I3, ACTA1, PRB4, PRB2, IL36G, ATP13A4, OR2A1, CYP2E1, RGSL1, SEC14L6,
CHI3L2, SSC5D, CER1, SLC22A24, ZCCHC12, P2RX2, COL6A5, ZNF596, ZC3H11D, PTPN20, MUC16, NUPR1, EXTL1, HCRT, BTNL2, S100Z, CDHR4, SLC7A9, GOLGA6C, ABTB1, HTR1E, TLR10, CRHR1, C8B, FOXS1,
CD27, TMPPE, OR13G1, CLUL1, NAT2, GPR149, GPR142, PCDH20, FAM151A, ACSS1, SMPD3, PSG3, LHX2, ZC3H12D, RBM20, FCRL1, GDPD4, DMRT1, VWF, CRHBP, NT5C1B, TMEM31, TAGAP, PGR, GJC2,
PTPN7, MAEL, C9orf50, PTGDS, OPN1SW, TMIGD3, MAPK11, BATF2, SERPINC1, GABPB2, KCNJ15, ARGFX, CLCNKA, TMPRSS13, HEPACAM, PTCRA, CHAD, OR56B1, TAS2R46, OR1B1, ZNF648, PSTPIP1, CACNG3, TICAM1, LPA,
FNDC9, NRGN, GBA3, PMP2, KPNA7, FCN3, GRIN1, SMKR1, FILIP1, GAGE10, SMIM12, POLR3A, SPRING1, CENPO, SSX2IP, MYADM, TSPAN33, ARL6IP5, ST3GAL5, GMFG, BAZ2B, STAM, TATDN3, FAM174B, FAM20C,
ZNF394, IRF2BPL, RAB3C, AEBP2, NIT1, USP1, MCCC2, RING1, SPRYD4, TRIM17, CDC25A, ABCC10, DPYD, DBR1, TMCC2, PLAAT5, PPP1R3F, JAG1, MMD, REEP2, ITGB1, RBL2, IFT25, ABCB8, BAZ1A,
JAK1, MED24, DCAF11, EFHD2, CAND2, TTC7A, IRS2

Decreased expression (108):
- DNAJB7 (DnaJ heat shock protein family (Hsp40) member B7)
- SEMA3B (semaphorin 3B)
- MYO15A (myosin XVA)
- ARL11 (ARF like GTPase 11)
- GRHL1 (grainyhead like transcription factor 1)
- BST1 (bone marrow stromal cell antigen 1)
- CASP7 (caspase 7)
- SMARCD3 (SWI/SNF related BAF chromatin remodeling complex subunit D3)
- ASPA (aspartoacylase)
- CCDC159 (coiled-coil domain containing 159)
- P2RX7 (purinergic receptor P2X 7)
- COL8A2 (collagen type VIII alpha 2 chain)
- CMTM1 (CKLF like MARVEL transmembrane domain containing 1)
- CMTM4 (CKLF like MARVEL transmembrane domain containing 4)
- TTC3 (tetratricopeptide repeat domain 3)
- PRSS50 (serine protease 50)
- IKZF3 (IKAROS family zinc finger 3)
- HAX1 (HCLS1 associated protein X-1)
- INPP5A (inositol polyphosphate-5-phosphatase A)
- C11orf52 (chromosome 11 open reading frame 52)
- RPL8 (ribosomal protein L8)
- CCDC178 (coiled-coil domain containing 178)
- MASP1 (MBL associated serine protease 1)
- DVL1 (dishevelled segment polarity protein 1)
- SERPINB8 (serpin family B member 8)
- SLC9A2 (solute carrier family 9 member A2)
- GAPDHS (glyceraldehyde-3-phosphate dehydrogenase, spermatogenic)
- H4C8 (H4 clustered histone 8)
- CHST5 (carbohydrate sulfotransferase 5)
- ZNF597 (zinc finger protein 597)
- SLC26A3 (solute carrier family 26 member 3)
- CLEC19A (C-type lectin domain containing 19A)
- SBK2 (SH3 domain binding kinase family member 2)
- UPK3A (uroplakin 3A)
- RAI2 (retinoic acid induced 2)
- RFX2 (regulatory factor X2)
- NHERF1 (NHERF family PDZ scaffold protein 1)
- FRY (FRY microtubule binding protein)
- MFHAS1 (multifunctional ROCO family signaling regulator 1)
- XBP1 (X-box binding protein 1)
- ADAT2 (adenosine deaminase tRNA specific 2)
- HMGN1 (high mobility group nucleosome binding domain 1)
- RHEBL1 (RHEB like 1)
- MGAT3 (beta-1,4-mannosyl-glycoprotein 4-beta-N-acetylglucosaminyltransferase)
- CCDC172 (coiled-coil domain containing 172)
- ZNF527 (zinc finger protein 527)
- GMDS (GDP-mannose 4,6-dehydratase)
- CALU (calumenin)
- CDKL2 (cyclin dependent kinase like 2)
- RPL10 (ribosomal protein L10)
- ABCF2 (ATP binding cassette subfamily F member 2)
- CCDC74B (coiled-coil domain containing 74B)
- SLC5A4 (solute carrier family 5 member 4)
- C19orf18 (chromosome 19 open reading frame 18)
- TGFB2 (transforming growth factor beta 2)
- ZNF615 (zinc finger protein 615)
- TCTN1 (tectonic family member 1)
- NES (nestin)
- OGDH (oxoglutarate dehydrogenase)
- RRAGA (Ras related GTP binding A)
- NUDT6 (nudix hydrolase 6)
- DCBLD1 (discoidin, CUB and LCCL domain containing 1)
- RPL18 (ribosomal protein L18)
- EMILIN3 (elastin microfibril interfacer 3)
- ZSCAN31 (zinc finger and SCAN domain containing 31)
- MUC4 (mucin 4, cell surface associated)
- KCP (kielin cysteine rich BMP regulator)
- FUT1 (fucosyltransferase 1 (H blood group))
- TFCP2L1 (transcription factor CP2 like 1)
- ZNF184 (zinc finger protein 184)
- ZBTB40 (zinc finger and BTB domain containing 40)
- ADGRG2 (adhesion G protein-coupled receptor G2)
- KLHL36 (kelch like family member 36)
- ZHX2 (zinc fingers and homeoboxes 2)
- DNAJC17 (DnaJ heat shock protein family (Hsp40) member C17)
- BCL7C (BAF chromatin remodeling complex subunit BCL7C)
- GRIK5 (glutamate ionotropic receptor kainate type subunit 5)
- HNRNPA1L3 (heterogeneous nuclear ribonucleoprotein A1 like 3)
- FBN3 (fibrillin 3)
- TECPR1 (tectonin beta-propeller repeat containing 1)
- XIRP2 (xin actin binding repeat containing 2)
- ZNF487 (zinc finger protein 487)
- TAMALIN (trafficking regulator and scaffold protein tamalin)
- FIBCD1 (fibrinogen C domain containing 1)
- SLC12A1 (solute carrier family 12 member 1)
- SYT17 (synaptotagmin 17)
- PRPF40A (pre-mRNA processing factor 40A)
- PTEN (phosphatase and tensin homolog)
- ID2 (inhibitor of DNA binding 2)
- TRUB2 (TruB pseudouridine synthase family member 2)
- PSME1 (proteasome activator subunit 1)
- RPL18A (ribosomal protein L18a)
- SGCB (sarcoglycan beta)
- EIF3H (eukaryotic translation initiation factor 3 subunit H)
- GALNT17 (polypeptide N-acetylgalactosaminyltransferase 17)
- FN3KRP (fructosamine 3 kinase related protein)
- CNR1 (cannabinoid receptor 1)
- MOCOS (molybdenum cofactor sulfurase)
- MICB (MHC class I polypeptide-related sequence B)
- FBXW2 (F-box and WD repeat domain containing 2)
- PYCR3 (pyrroline-5-carboxylate reductase 3)
- DOCK11 (dedicator of cytokinesis 11)
- NDUFC1 (NADH:ubiquinone oxidoreductase subunit C1)
- MPI (mannose phosphate isomerase)
- CNIH1 (cornichon family member 1)
- POLR3C (RNA polymerase III subunit C)
- KDM6B (lysine demethylase 6B)
- MRPS9 (mitochondrial ribosomal protein S9)
